Organism: Mus musculus
Source: Enrichr library RNAseq Automatic GEO Signatures Mouse
Set type: genes differentially expressed between conditions of a GEO RNA-seq study

Up-regulated or higher (250):
Abcb1b, Abcd4, Abcg1, Abhd12, Ahnak, AI607873, Alg5, Alkbh6, Anpep, Apobec1, Apoe, Appl2, Arl8a, Arsa, Asah1, Atf3, Atp13a2, Atp1a1, Atp2b1, Bcl2a1b, Bcl2l11, Bcl2l2, C1qc, C4b, C9orf72,
Cd300a, Cd68, Cd84, Cd93, Cdc14b, Cdk14, Ceacam16, Cenpb, Chst14, Clcn5, Cln6, Cndp2, Coro1c, Csf1r, Ctnnd1, Ctsa, Ctsb, Ctsd, Ctsl, Ctss, Ctsz, Cul9, Cxcl16, Cyp4v3, Dab2,
Dag1, Dcxr, Dennd4c, Dhx34, Dnase1l1, Dock4, Dock7, Dram2, Dtnbp1, Dusp3, Eef1a1, Efhd2, Emp1, Enpp1, Epb41l1, Etv3, Fam174a, Fam234a, Fggy, Fmn1, Fnip2, Fstl1, Fth1, Rufy3, Fzd7,
Gaa, Galnt6, Gba1, Gla, Gltp, Gm2a, Gns, Gpnmb, Gpr137b, Grn, Gusb, Hip1, Hpgds, Hsd17b12, Hyi, Ids, Idua, Impact, Irf5, Itga5, Itgb1, Itgb5, Itm2c, Bri3, Kif1c, Lacc1,
Lamp1, Laptm5, Letmd1, Lgmn, Lmbrd1, Lpxn, Lratd2, Lrp1, Lrp12, Ly86, Mafb, Man2c1, Manba, Map3k8, Mcoln1, Mdfic, Mfsd1, Mfsd11, Mill2, Mink1, Mitf, Mmp14, Mpeg1, Mroh1, Ms4a6d,
Psap, Mtcl2, Naga, Naglu, Nav2, Nceh1, Ncstn, Nek6, Nhlrc3, Nhsl3, Npc1, Npc2, Nrp2, Nsa2, P2rx4, P2rx7, P2ry14, P2ry2, Paox, Pdxk, Peak1, Peds1, Pgrmc1, Phlpp1, Pi4k2a,
Pld2, Plekhm2, Plekho1, Plin2, Plxnb2, Plxnd1, Pou6f1, Ppt1, Ppt2, Prcp, Pkd2, Prpf40b, Psen2, Tep1, Ptms, Pmp22, Rabac1, Rasa4, Rcn2, Renbp, Rftn1, Ric1, Rnh1, RP23-145I16.3, Rpl10,
Rpl23, Rps28, Rragc, Rrbp1, Rtl5, Rxra, Sash1, Sbf2, Scpep1, Sdc3, Serpinb8, Sestd1, Aig1, Sfxn3, Sgk1, Sgpl1, Sgsh, Sh3pxd2b, Shtn1, Sirt2, Slc17a5, Slc23a2, Slc25a4, Slc26a11, Slc27a1,
Slc35f6, Slc3a2, Slc67a1, Slc6a6, Slc8a1, Snx24, Snx5, Soat1, Spns1, Spr, Spryd7, Sqstm1, Ssh3, Stard9, Stra6l, Stx3, Sumf1, Tasl2, Tbc1d32, Tcirg1, Tecpr1, Tex264, Tgif1, Tgoln1, Timp2,
Tmbim1, Tmem106a, Tmem106c, Tnfrsf11a, Tnfsf12, Tnip2, Tpt1-ps3, Trem2, Trim47, Tspan4, Unc93b1, Vamp4, Vat1, Vps11, Vps39, Wsb2, Zbtb21, Zdhhc1, Zeb2, Zfand2a, Zfp385a, Zmym6, Zmynd15, Zscan26

Down-regulated or lower (250):
Acap1, Add3, Adpgk, Agap2, Prg3, Alox12e, Alox15, Alox5, Ammecr1, Ampd3, Anln, Arap3, Arhgef39, Arsb, Atad2, Atg4d, Atp2a3, Bard1, BC035044, Bcr, Brip1, Bub3, Camp, Carhsp1, Ccne2,
Ccr2, Cd101, Cd177, Cdc25a, Cdc45, Cdc7, Cdca4, Cdca7, Cdk5r1, Cdkn2c, Ceacam1, Cenph, Cenpi, Cenpl, Cenpn, Cenpp, Cenpq, Cep55, Cep76, Chaf1a, Chek1, Chst15, Chtf18, Cip2a, Cldn1,
Clspn, Cyfip2, Dbf4, Dck, Ddx11, Dgka, Cit, Dnajc9, Dscc1, Dtymk, Dut, E2f4, E2f7, Ear1, Ear6, Eme1, Epx, Ercc6l, Exo1, Ezh2, Fam117a, Fancd2, Fanci, Fbxo5, Fcer2a,
Fen1, Fignl1, Fn1, Foxm1, Fpr2, Gadd45a, Gen1, Gins1, Gins3, Glrx, Gm13461, Gmnn, Gpat3, H2az1, H2az2, Hagh, Hdc, Hells, Hip1r, Hjurp, Hmgn2, Hmmr, Hook1, Hsp90aa1, Ibtk,
Ifnlr1, Ikzf1, Incenp, Ints13, Ipcef1, Iqgap3, Isca1, Kctd20, Kif15, Kif18a, Kif20b, Kif23, Kifc5b, Klhl12, Klra6, Knl1, Knstrn, Kpna2, Krt80, Krt86, Lig1, Limd2, Lmnb1, Lmtk2, Ltf,
Ly6a2, Ly6c2, Ly6g, Mad2l1, Map4k2, Mastl, Mbnl3, Mcm10, Mcm3, Mcm4, Mcm6, Mcm7, Me2, Megf9, Mis18bp1, Mmp8, Mmp9, Mrpl18, Mtus1, Mxd1, Nasp, Ncbp1, Ndc80, Net1, Ngp,
Nhsl2, Ear2, Nsd2, Nsl1, Nudt4, Nuf2, Nup107, Nup210, Padi4, Palm, Pclaf, Pde2a, Pecam1, Pglyrp1, Phospho1, Pi16, Pidd1, Pik3c2b, Plac8, Plcb1, Plk4, Pola1, Pold1, Pole, Polq,
Rpa2, Ppp1cb, Pram1, Prg2, Prim1, Prkd2, Prr11, Ptprs, Pygl, Rab27a, Rab44, Rabgap1l, Racgap1, Rad21, Rad54b, Ralgps2, Rangap1, Rasgrp2, Rbm38, Rcc1, Recql4, Rgcc, Ripor2, Rnf144a, Rpia,
Rrm1, S100a8, S100a9, S1pr4, Serpinb1a, Sgo2a, Sh2d4a, Shcbp1, Ska3, Slbp, Slc16a1, Slc22a20, Slc28a2, Slc30a10, Smc2, Smc4, Snx22, Sort1, Spata31f1a, Spc24, Spib, Spns3, Ssbp3, Ssx2ip, Stk26,
Suox, Syne1, Tedc1, Tex15, Tfdp1, Ticrr, Tipin, Tmc8, Tmpo, Tmx4, Top1, Traip, Trak2, Trip13, Tspan2, Tyms, Uck2, Usp39, Usp46, Wdr76, Wnt10a, Rad51, Zfp507, Zfp831, Zwilch

Gene list: Myelolymphoblastic Unmasked Inactivation Mtor GSE67863 1
Study: GSE67863
